# Theophylline-225 mg/kg in Water-Rat-Heart-1d

Organism: Rattus norvegicus
Source: Enrichr library DrugMatrix
Set type: genes differentially expressed in rat or human cells and tissues after a compound
Resource: https://ntp.niehs.nih.gov/drugmatrix/

Up-regulated or higher (284):
Abi3bp Acly Acta1 Acta2 Actn2 Adam15 Adamtsl4 Adh1c Adprhl1 Alas2 Aldh6a1 Alpk3 Anp32e Anxa1 Anxa5 Aoc3 Ap2m1 Apoe Arid2 Arl2bp Atp5f1a Atp5mc3 Atp6ap2 Baat Bag3
Bgn Bhlhe41 Bpgm Bri3 Bzw2 C17h6orf62-ps1 C1qa C1qb C1qbp C1qc Ca3 Calm2 Calm3 Cavin3 Ccdc80 Ccn3 Cd14 Cd63 Cdc42 Cdo1 Cdv3l1 Cebpd Cfl1 Ciapin1 Cisd1
Clic2 Cltc Clu Cnn1 Cnn3 Coa5 Col14a1 Col1a1 Col4a5 Col5a1 Col6a1 Col6a3 Cox5a Cryab Csde1 Csrp3 Ctnnal1 Dab2ip Dcn Dgat2 Dkk3 Dlat Dsp Dusp7 Dync1li2
Ece1 Eef1b2 Eef1g Egln1 Ehd1 Ehd4 Eif2b4 Eif4g2 Eln Emc3 Enc1 Fbln2 Fcgrt Fech Fgl2 Fhl1 Fitm2 Fkbp1a Fkbp5 Flna Gabarap Gask1b Gbe1 Gda Glod5
Glul Gnao1 Gnb1 Gpc1 Gpcpd1 Gpnmb Gpx3 Grn Herpud1 Hip1r Hmga2 Hmgn1 Hmox1 Hnrnpk Hnrnpm Hprt1 Hspa8 Hspb6 Hspb7 Htra1 Ifngr1 Igfbp5 Inha Itgb1 Itm2c
Ivns1abp Jade1 Klc4 Klf9 Pnp Kmt5c Lamp1 Laptm4b Lcn2 Ldha Lgals3 Lig1 Lmod2 LOC100125365 LOC685548 Lrp1 Ltbp4 Lypla2 Lyve1 Mag Mat2b Med25 Mfap5 Mfge8 Mfn2
Mgp Mims1 Mrfap1 Mrpl18 Msln Myh11 Ndufaf8 Ndufb11 Ndufs2 Nedd4 Nfib Nme2 Nnat Npc2 Npm1 Nptn Nudt4 Obscn P4hb Palm2akap2 Pck1 Pcolce Pdk4 Pdlim3 Pdlim5
Penk Pgam1 Plbd2 Plcd1 Plcg1 Plod2 Pola2 Polr2c Popdc2 Postn Prph Psmc1 Ptgis Ptp4a3 Ptpn11 Pts Pttg1ip Rab11fip5 Rack1 Ramp2 Rapgef5 Rarres2 Rere RGD1561181 Rheb
Rin2 Rnase4 Rnf10 Rnpep Rpl12 Rpl29 Rpl39 Rps10 Rps11 Rps17 Rps19 Rps20 Rps3a Rps6 Rps8 Rraga Rtn1 S100a4 Scn1b Sdhb Sdhd Serping1 Sesn1 Sfrp2 Sgcb
Sh3bgr Slc25a3 Slc25a4 Slc2a4 Sln Sorbs1 Sorbs2 Sparc Sparcl1 Spon1 Spp1 Spsb1 Sptbn1 Srsf5 Stat3 Sulf2 Sult1a1 Sumo3 Tagln Tcp1 Tgfb3 Tgm2 Thada Thbs4 Tle5
Tmcc2 Tmed10 Tmed7 Tmed9 Tmem38a Tmem50a Tmem50b Tmod1 Tns1 Tpm2 Tpt1 Trak1 Tsc22d1 Tsc22d3 Tspan3 Ttn Tubb5 Txnip Ube2j2 Ucp1 Ucp2 Ugp2 Uqcrh Use1 Usp2
Vdac2 Vdac3 Vim Vwf Wdr1 Xirp1 Ypel3 Ywhag Zfp36l2

Down-regulated or lower (316):
Abca1, Acaa2, Acadl, Acadm, Acads, Acadvl, Acot13, Acsl1, Actr10, Acy1, Auh, Ak3, Akr1b1, Akt1, Aldh3a2, Alkbh3, Apoo, Armc10, Atp1b1, Atp5f1c, Atp5f1d, Atp5mc1, Atp5mc2, Atp5mf, Atp5po,
Atp6v1f, Babam2, Banf1, Bmal1, Bola3, Brd2, Bsg, Btbd1, C20h6orf136, Ca14, Canx, Casq1, Casq2, Cav1, Cavin1, Ccng1, Cd74, Cdk19, Chchd3, Cidea, Ckm, Clns1a, Cmbl, Cog3, Col4a1,
Comt, Cops6, Cops9, Coq10a, Coq3, Cox14, Cox17, Cox6a2, Cox7a2l, Cox7b, Cox8b, Cpd, Cpt1b, Cpt2, Crat, Cs, Cstb, Ctla2a, Cxxc5, Cycs, Dcxr, Decr1, Dennd5a, Dhrs11, Dhrs7c,
Dnajc15, Dnlz, Dnpep, Dyrk2, Echs1, Eci3, Eef2, Ehd2, Eif2s1, Esd, Etfb, Faap24, Fabp4, Fahd2a, Fam76a, Fbxo6, Fbxw11, Fh, Fhl2, Fmc1, Fth1, Furin, Fzd5, G0s2, Gadd45gip1,
Gfm1, Gja1, Gmpr, Gnat3, Grpel1, Gspt1, Guk1, Gypc, Habp4, Hacd1, Hadh, Hadhb, Hcfc1r1, Hddc3, Hhatl, Higd2a, Hikeshi, Hipk2, Hmgn3, Hrc, Hspa5, Hspb8, Hspe1, Htra3, Ibsp,
Idh3g, Idi1, Ift43, Immt, Ing4, Inpp5a, Iqsec2, Irf7, Kansl2, Kcna2, Kgd4, Kmt2b, Lage3, Lamtor2, Lamtor4, Ldaf1, Ldhb, Lias, LOC100910973, LOC312678, LOC690109, Lrpprc, Lynx1, Macrod1, Mavs,
Mccc1, Mcee, Mcrip2, Mdh2, Mef2a, Mfn1, Mgat3, Micos10, Mmp15, Mpc1, Mrpl11, Mrpl16, Mrpl21, Mrpl28, Mrpl30, Mrpl32, Mrpl41, Mrpl42, Mrpl53, Mrpl9, Mrps14, Mrps23, Mrps24, Mrps25, Mrps28,
Mrps35, Mrps9, Msrb1, Mtch2, Mtus1, Mtx2, Myadm, Myadml2, Mybpc3, Myl3, Napa, Ndrg4, Ndufa10l1, Ndufa3, Ndufa5, Ndufb10, Ndufb5, Ndufs7, Ndufv2, Ngdn, Nipsnap1, Nit2, Nlgn2, Nnt, Nop53,
Nptxr, Nrep, Ntm, Oxa1l, Pabir1, Pacc1, Pacsin2, Pcca, Pccb, Pdcd6, Pde4dip, Pdk1, Pelo, Perp, Pfdn1, Pfdn5, Pgk1, Phlda1, Phldb1, Phpt1, Pkdcc, Pklr, Plpp7, Pnpla2, Pnpt1,
Pole4, Polr2f, Ppp1r14c, Prc1, Prdx1, Psma1, Psma4, Psmb10, Psmb3, Psmb7, Psmc4, Psmd6, Psme2, Ptpa, Rab11a, Rab11b, Rabl6, Rad23b, Raly, Ran, Rangrf, Rbis, Rbm39, RGD1564906, Rhoa,
Rmnd5a, Rnf7, Rpl10, Rpl10a, Rpl32, Rpl6, Rrad, RT1-Da, Rtcb, Rtl8a, Rxrg, S100a1, Samm50, Sccpdh, Selenof, Selenop, Selenow, Sert1, Sirt5, Slc12a7, Slc35f5, Slc4a1ap, Smad5, Snapin, Snrnp27,
Spink8, Spop, St3gal6, Swi5, Tbca, Tcea3, Tefm, Tfrc, Tie1, Timm10, Timm21, Tmed4, Tmem126a, Tmem134, Tmem14c, Tmem223, Tmem256, Tmem80, Tnfsf12, Tnni3, Tnni3k, Tpd52l1, Trappc2, Trappc2l, Trim63,
Tsc22d4, Tubb4b, Txndc15, Ubxn6, Uncx, Uqcc2, Uqcrc2, Urod, Vegfa, Vps29, Wsb2, Ybx1, Ybx3, Ywhah, Zeb1, Zfp330
